Genes Up-Regulated In Astrocytes Of HdhQ170 Vs HdhQ20 PMID32681824
Mus musculus, Enrichr library HDSigDB Mouse 2021

Study: PMID:32681824
Set type: gene signatures collected for Huntington's disease research
Resource: https://www.hdinhd.org/

Genes (482):
Prickle2, Stxbp1, Ino80d, Elavl4, Agtpbp1, Pik3cd, Bcl11a, Rasgrf1, Ranbp6, Ppfia2, Ankrd34c, Zkscan1, Syt1, Tspyl2, Atl1, Elavl2, Cask, Phlpp1, Prkar1b, Prkar2b, Pds5b, Syn2, Lin7a, Hs3st4, Syngr3,
Nsf, Chl1, Tmem151a, Fgf14, Dip2b, Kif5c, Heatr5b, Ldb2, Nbea, Gda, Tppp, Vgf, Micu3, Fam120c, Copa, Syt7, Smarca1, S100pbp, Norad, Rit2, Rprm, Rab3a, Vsnl1, Napb, Ak5,
Shisa7, Nol8, Dock3, mt-Co1, Myh10, Slc8a1, Kif5a, Rab3c, Faxc, Slc2a13, Cdh18, Ptk2, S1pr5, Gria4, Ndrg1, Il1rapl1, Rgs8, Plxnb3, Usp9x, Slc4a7, Gprasp1, Grin1, Zfhx4, Camk2b, Syn1,
Pcdhb16, Hpcal4, Gabra5, Nav1, Gabra1, Tspyl1, Gigyf2, Fndc5, Rbfox3, Map9, Cbx4, Pde4d, Fam3c, Myo9a, Samd15, Rftn1, Gls, Lrfn5, Relch, Reps2, Prox1, Dlg2, Hnrnpd, Dpysl4, Nf1,
Tro, Purb, Trim44, Csrnp3, Csmd3, Hectd1, Kcnc2, Tunar, Mllt11, Ahi1, Ermn, Akap5, Faim2, Glud1, Usp22, Nmnat2, Mycbp2, Opa1, Cd34, Trrap, Akt3, Bend4, Marcks, Smg1, Hspd1,
Stxbp5l, Herc1, Cacna1b, Peak1, Cyfip2, Rufy3, Lrpprc, Ndn, Got1, Cdkl5, Mfsd6, Usp34, Srsf12, Nefh, Tanc2, Frrs1l, Ralgapa1, Lrp11, Prpf8, Pigm, Stum, Sez6l2, Gad2, Hspa12a, Rph3a,
Nell2, Slc12a6, Plekha6, Syp, Cltc, Necab1, Dlg1, Dpp10, Sh3gl2, Pou6f2, Opcml, Prepl, Ptchd4, Adap1, Taf1, Elavl3, Clvs2, Ttll7, Basp1, Tbc1d15, Unc80, Nova2, Ddx20, Sms, Creg2,
Gng3, Stox2, Gjd2, Arfgef3, Dhx9, Esrrg, Matr3, Rock2, Zdhhc21, Rapgef4, Rhov, Mlip, Nrip2, Slc24a2, Gria2, Gap43, Ctc1, Fam169a, Pgm2l1, Ppm1l, Ica1l, Myo5a, Cnp, Sema3a, Pum1,
Sgcz, Cbln1, Ubqln2, Ywhag, Diras2, Hapln4, Tpp2, Pak3, Wdr35, Pcdhb22, Cacnb4, Syt4, Smim10l2a, Kcnj9, Gng4, Yod1, Septin3, Dnajc6, Tnnt2, Hecw1, Sorl1, Arl4c, Slc6a6, Ldb3, Lrp1b,
Apbb2, Kcnip4, Slc6a15, Fam78b, Cnih2, Eno2, Stac2, Rnf227, Ghitm, Slc45a1, Lgi1, Dpysl2, Rsf1, Ankrd34a, Mast1, Foxo6, Sntg1, Clstn2, Prrt3, Chst15, Usp29, Onecut1, Ppp1cb, Rn7sk, Arhgap26,
Agap1, Setx, Snca, Magi2, Syt16, Bcat1, Actl6b, Scg2, Rapgef5, Coro1a, Cplx1, Trim66, Uchl1, Gprasp2, Ica1, Kif5b, Klhl23, Pex5l, Sbno1, Ncdn, Pkp4, Asns, Coro1c, Slc2a3, Ndrg4,
Marchf1, Wdr37, Map7d2, Zdhhc2, Sf3b1, Snrnp200, Slitrk4, Atp1a3, Eml6, Camta1, Dnm3, Snap25, Htr5a, Xrn1, Snx13, Kcng1, Klf10, Pde1c, Map1b, Ctnna2, Eef1a2, Aak1, Mbd5, Pja2, Psd3,
Ets2, Usp11, Mef2a, Ubr5, Dcp2, Ptprn2, Ubc, Tubb4a, Zdbf2, Ina, Nefl, Gabrb2, Slitrk1, Ppip5k1, Fry, Enah, Stau2, Nap1l2, Luzp1, Hdgfl3, Wasf1, Pnma2, Scn1a, Usp13, Kcnab3,
Dgki, Bend6, Rbfox2, Dnm1, Sprn, Gnal, Ppip5k2, Mctp1, Madd, Lemd3, Anln, Ralyl, Olfm3, Mef2c, Ddx3x, Hspa4, mt-Nd4, Sacs, Rab9b, Grin2b, B3galnt1, Zbtb37, Tmem196, Plcxd2, Tasor,
Ptprr, Kif1a, Aff4, Nefm, Dgkg, Wdfy3, Fnip1, Calb1, Sema3e, Dclk3, Dock10, Nalcn, Rtn1, Cd200, Ncoa7, Insyn2b, Ap2b1, Nucleolin, Tnr, Ly6h, Dync1h1, Csde1, Mapk8ip3, Arl5b, Magee1,
Oprl1, Sh3yl1, Gnai1, Pum2, Ajap1, Dixdc1, Csrnp2, Polr2a, Prkacb, Ntng1, Dcx, Pde1a, Tmem278, Gabrg3, Stmn3, Cul1, Skil, Rev3l, Larp6, Septin4, Sh3bp5, Dnajc27, Bcas3, Prrg3, Arhgap21,
Nyap2, Tenm1, Gdap1, Mrtfb, Prmt8, Snap91, Klc1, Tmem59l, Synj1, Peli3, Smim13, Nup155, Nedd4, Panx2, Edil3, mt-Nd1, Shank1, Ccdc177, Sult4a1, Mef2d, Cadps, Lin7b, Sv2a, mt-Cytb, Stx1b,
Rims1, Slc6a7, Ddx5, Akap11, Lamp5, Rasgef1b, Ptprn, Strbp, Lmo3, Krt222, Cirbp, Trim2, Dzank1, Gabrg2, Atrx, Scn2a, Birc6, Neurl1b, Spock1, Wdr6, Wdr7, Sarm1, Tcaf1, Kcna1, Cacna2d1,
Pcm1, Hsph1, Tcerg1, Kcnd2, Osbpl6, Prr36, Atp6v1g2, Mat2a, Trio, Cep170b, Amer3, Cpd, Tspyl4, Tceal5, Vps13d, Nrsn2, Celf4, Adcy1, Insig1, Npy1r, Cdkl2, Tac1, Nexmif, Hectd4, Scn3b,
Kndc1, Mbp, P2ry1, Ubr4, Dmxl2, Stmn2, Tmem178b
